Organism: Mus musculus
Source: Enrichr library Gene Perturbations from GEO
Set type: genes differentially expressed after knockdown, knockout, mutation or overexpression of the named gene
Resource: http://www.ncbi.nlm.nih.gov/geo/

Up-regulated or higher (315):
1200015M12Rik, 1200016E24RIK, 2410006H16Rik, 3930401B19Rik, Abca1, Acot10, Acta2, Actg1, Actn1, Adam9, Adamts1, Adh1, ADSS, Akr1b8, Anp32b, Anxa1, Anxa3, Anxa5, Aoc1, Apoe, Aqp2, Arpc2, Arpc3, Asns, B2m,
Bgn, C1qa, C1qb, C1qc, Ca15, Cald1, Calm2, Calr, Capns1, Ccl21a, Ccn2, Cct2, Cct5, Cd24a, Cd44, Cd52, Cd74, Cd9, Cdh11, Cfl1, Clca1, Cldn4, Clec7a, Clptm1l, Clu,
Cndp2, Col15a1, Col18a1, Col1a1, Col1a2, Col3a1, Col4a1, Col4a2, Col5a2, Col6a1, Col6a2, Col6a3, Copb2, Cope, Creld2, Crisp1, Crtap, Csf1r, Csrp1, Cst3, Cstb, Ctsb, Ctsc, Ctsd, Ctss,
Ctsz, Cxcl16, Cygb, Cyp2s1, D17H6S56E-5, Ddx3y, Dnajb9, E430024C06RIK, Efhd2, Egr1, Eif1, Eif3c, Eif3d, Eif4a1, Eif5a, Erdr1x, Erh, Errfi1, F2r, F3, Fbln1, Fcgr3, Fgg, Flna, Fn1,
Fzd4, Gars1, Gc, Gdi2, Gm10268, Gm10269, Gm10709, Gm11847, Gm12191, Gm12508, GM19420, Gm2710, Gm3579, GM3601, Gm6402, Gm8225, Golga7, Gorasp2, Gpx1, Gstp1, Gucy1a1, H2-Aa, H2-Eb1, H2-K1, H2ac23,
H2az1, Havcr1, Herpud1, Hmcn1, Hsp90ab1, Hsp90b1, Hspa5, Hspb1, Dap, Ier3, Ifi30, Ifitm1, Ifitm2, Ifitm3, Ifrd1, Igfbp3, Iqgap1, Itm2c, Ivns1abp, Kdelr3, Kpna2, Krt18, Krt19, Krt8, Krtcap2,
Lcn2, Ldha, Lgals1, Lgals3, Lgals9, Lgi2, LHFP, Litaf, LOC100048552, LOC100503055, LOC630855, Loxl1, Lrrc59, Ly6e, Ly86, Lyz1, Lyz2, Manf, Mfap4, Mfge8, Mgp, Mki67, Mlf2, Mmp2, Morf4l2,
Mpeg1, Mrc1, Msn, Psap, Mxra8, Myadm, Nars1, Neat1, Niban1, Nme2, Npm1, Nrp1, Oat, Olfml1, Olfml3, Osmr, Ostc, P4hb, Pabpc1, Pbx3, Pcbp2, Pcolce, Pdia3, Pdia6, Pfn1,
Plac8, Plin2, Pmaip1, Postn, Ppib, Ppp1ca, Ppp1cc, Prmt1, Prom1, Psmb5, Psmd8, Ptgds, Ptma, Ranbp1, Rbm3, Rbp1, Rcn3, Ren1, Rgs5, Rhob, Rhoq, Rnase4, Rnh1, Rpl12, Rpl13a,
Rpl14-ps1, Rpl17, Rpl17-ps10, Rpl18, Rpl19, Rpl22l1, Rpl23a, Rpl27a, Rpl34, Rpl35, Rpl36al, Rpl39-ps1, Rpl4, Rpl8, Rplp1, Rpn2, Rps11, Rps15a, Rps18-ps6, Rps29, Rps8, Rpsa, Rras2, Rtn4, S100a10,
S100a11, S100a6, Saraf, Sars1, Sat1, Scarb2, Sdf2l1, Sec61g, Selenof, Serp1, Serpina10, Serpina3g, Serpinb6a, Serpine2, Serping1, Serpinh1, Sfr1, Sfrp1, Spp1, Sh3bgrl3, Shisa3, Slc17a1, Slc35b1, Snai2, Sparc,
Sparcl1, Spcs3, Sprr1a, Sqstm1, Ssr3, Stat3, Sytl2, Tagln, Tceal9, Tgfbi, Timm23, Timp1, Tmed2, Tmem176a, Tmem176b, Tmsb10, Tmsb4x, Tnfrsf12a, Tpm1, Tpm4, Tsc22d1, Tspan4, Tuba1a, Tuba1b, Tubb2a-ps2,
Tubb5, Txnip, Tyrobp, Ubc, Ucp1, Umod, Vcp, Vim, Vmp1, Washc5, Wfdc2, Ybx3, Ywhah, Zfas1, Zfp36l1

Down-regulated or lower (285):
Cox6c Pla2g7 Slc22a12 Apom Atp5me S100g Miox Rhcg Tmem52b Ndufa1 Mdh1 Ass1 Idh2 Rps14 Acot13 MARC2 Sdhb Uba52 Ldhb Pdzk1ip1 Acaa2 Dpep1 Mep1b Cd81 Sostdc1
Ghr Thnsl2 Pcx Agxt2 Slc5a12 Ccdc198 Slc25a3 Atp5f1b Pfn2 Bkgd Gcnt1 Emcn Fth1 Ctsl Alpl Ech1 Mthfd1 Egf Ugt1a10 Hao2 0610005C13Rik Cyp2d26 Slc7a7 Cdkn1c Hnf4a
Chchd2 Galnt11 Ndufv3 Gsta2 Eci1 Cox6b1 Ndufa13 Cldn2 Hebp1 Atp6v1a Fh1 Pck1 Glul Cideb Uqcrh Slc22a1 Kl Abhd17c Grhpr Clrn3 Mogat2 Col4a4 Gpx3 Adhfe1 Fbp1
Mal Pxmp2 Smpdl3a Hoxb5os Vnn1 Cryz Dab2 Atp5f1a Acat2 Keg1 F13b Rpl31-ps12 Fut9 Atp6v0c Lrpap1 Slc4a4 Ndufa6 Aco2 Akr7a5 Uqcr11 Prodh2 Hmgn2-ps1 Decr1 Aadat Stard8
Gimap4 Atp12a Itga8 Atp5po Slc7a9 Paip2 Pla1a Ndufs7 Pcbd1 Npl Slc37a4 Vdac1 Ndufc2 Kcnj16 Tmigd1 Cbr1 Cldn8 Asl Hdc Wsb1 Eno1b Ndufa3 Ccnd1 Mpc1 Chpt1
Dgat2 Pth1r Aldob Ndufs1 Slc27a2 C1qtnf12 Rnaset2a Ndufc1 Gstz1 Slc3a1 Slc25a4 Spink1 Igfbp2 Qdpr Slc22a19 Mat2b Hbb-b1 Hint1 Arl6ip1 Serpina6 Pgrmc1 Calml4 Ero1a Rab11a Slco1a6
Aqp1 Atp5mj Cyp4a10 Tst Aldh9a1 Mccc1 Hoga1 Selenbp1 Cyp4a14 Hba-a2 Col4a5 Rpl26 Nrep Susd2 Gm5805 Akr1b1 Dag1 Cox7a2 Higd2a Gstt2 Ehhadh Tmt1b Mep1a P3h2 Acadm
Aco1 Ranbp3l Gcdh Ftl1 Mt1 Atp5mk Scp2 Aldh6a1 Spp2 Cyb5a Gabarapl1 Slc5a2 Fmo1 Slc22a29 Gm10221 Gm4076 Atp5f1c Aadac Slc34a1 Fcgrt Gapdh Rida Slc2a2 Klk1 Pdzk1
Cubn Gatm Slc22a8 Tecr Hpn Atp5pd Gsta4 Amn Napsa Lamtor5 Tinag Cyp2j5 Lactb2 Lzts3 Gcsh Bdh2 G6pc1 Acat1 Bsg Pah Lrp2 Ctdspl Hmgcs2 Sord Ttc36
Cmbl Srgn Cdhr5 Cdh16 Cyba Atp6v1b1 Cox4i1 Nox4 Crip2 Wfdc15b Atp5pb Dcxr Acsl1 Hadh Srsf5 Bnip3 Enpep Rhbg Fstl1 Hspa1b Xist Ggt1 Chchd10 Dpp4 Cox8a
Id1 Fnbp1l Cldn10 Tspan3 Cox6a1 Coxfa4 Tmem147 Ackr3 Pipox Mest Hmgcs1 Abhd14b Gsta1 Uqcrfs1 Tmem174 Podxl Ndufa8 Slc22a5 Pccb Cltrn Ugt3a2 Kap BC094435 Acaa1b Eif4a2
Tcn2 Prdx5 Dstn Folr1 Fabp3 Ftl2-ps Hsd3b4 Defb19 Fxyd2 Cyp4a31

Set: Aqp11 Deficiency mouse GSE10634 sample 605
Study: GSE10634
